Organism: Homo sapiens
Source: Enrichr library LINCS L1000 Chem Pert
Set type: genes differentially expressed after treatment with a drug or compound
Resource: https://clue.io/

Up-regulated or higher (31):
- ARL3 (ARF like GTPase 3)
- ATP2B4 (ATPase plasma membrane Ca2+ transporting 4)
- BCL2A1 (BCL2 related protein A1)
- CES1 (carboxylesterase 1)
- CETN2 (centrin 2)
- CLDN10 (claudin 10)
- CLGN (calmegin)
- CPM (carboxypeptidase M)
- DNPH1 (2'-deoxynucleoside 5'-phosphate N-hydrolase 1)
- EIF2S3 (eukaryotic translation initiation factor 2 subunit gamma)
- GNS (glucosamine (N-acetyl)-6-sulfatase)
- GPX3 (glutathione peroxidase 3)
- HP (haptoglobin)
- IDH2 (isocitrate dehydrogenase (NADP(+)) 2)
- LCN2 (lipocalin 2)
- LTA4H (leukotriene A4 hydrolase)
- MLLT11 (MLLT11 transcription factor 7 cofactor)
- MSLN (mesothelin)
- NTS (neurotensin)
- P4HA1 (prolyl 4-hydroxylase subunit alpha 1)
- PAPSS2 (3'-phosphoadenosine 5'-phosphosulfate synthase 2)
- PLAAT3 (phospholipase A and acyltransferase 3)
- PRDX3 (peroxiredoxin 3)
- PXDN (peroxidasin)
- RGS10 (regulator of G protein signaling 10)
- RRAGD (Ras related GTP binding D)
- SLC26A2 (solute carrier family 26 member 2)
- TBL1X (transducin beta like 1 X-linked)
- TGM2 (transglutaminase 2)
- TMSB15A (thymosin beta 15A)
- TUSC3 (tumor suppressor candidate 3)

Down-regulated or lower (59):
ADM, AHR, APOLD1, AREG, ARL4C, ATF3, BHLHE40, BTG2, CDC25A, CDKN1B, CXCL14, CXCL8, DLC1, DNAJB1, DPT, DST, EIF5, EREG, ETS2, F2RL1, FASTKD5, GPM6B, HES1, HMOX1, HOXA10,
ID1, ID3, IER2, IER3, JUN, JUNB, KLF10, KLF2, KLF4, LDLR, MAFF, MAT2A, MCL1, MYC, NFIL3, NR4A2, NRIP1, PHLDA1, PIK3R1, PTGER4, RBM15, RNF128, SESN1, SIK1, SLC2A3,
TFAP2A, TGFBR3, TGIF1, THBD, TOB1, WEE1, ZFAND5, ZFP36, ZFP36L2

Set: LJP006 BT20 3H-alvocidib-3.33
